Organism: Mus musculus
Source: BioGRID ORCS
Library: Brie (mouse) (CRISPRn, knockout, Cas9)
Format: in vivo, positive selection
Genes scored: 19590
Analysis: MaGeCK
Study: Codina A (2019), PMID 30797773

Hits (9):
- Tsc2 (TSC complex subunit 2): MaGeCK Score 5.11e-16
- Csnk1a1 (casein kinase 1, alpha 1): MaGeCK Score 4.93e-15
- Tsc1 (TSC complex subunit 1): MaGeCK Score 1.52e-14
- Pten (phosphatase and tensin homolog): MaGeCK Score 6.68e-14
- Nf2 (neurofibromin 2): MaGeCK Score 3.45e-13
- Prkar1a (protein kinase, cAMP dependent regulatory, type I, alpha): MaGeCK Score 3.33e-10
- Apc (APC, WNT signaling pathway regulator): MaGeCK Score 1.07e-06
- Vps45 (vacuolar protein sorting 45): MaGeCK Score 1.69e-06
- Rbsn (rabenosyn, RAB effector): MaGeCK Score 4.29e-06

Screen: Tumorigenicity in IMC9
a p53-/-;Myc-primed mouse hepatocyte cell line  was transfected with the Brie CRISPR library and implanted into a Nu/Nu mouse background. Genes whose knockout induced tumor formation based on the results of 3 separate analyses methods (RIGER, 3-way HitCaller and MAGECK) were considered high confidence screen hits
Cells: IMC9 (Immortal Mouse Liver-derived Cell Line)
Setup: Implantation to Mouse Model, 90 Days
Phenotype: tumorigenicity
